Organism: Homo sapiens
Source: Harmonizome dataset Tahoe Therapeutics Tahoe 100M Perturbation Atlas
Set type: drug perturbation
Association: gene-drug perturbation associations by differential expression of gene following drug perturbation
Measurement: gene expression by RNA-seq

Increased expression (100):
PABPC1, GAPDH, MKLN1, AKAP12, PTK2, FLNB, HILPDA, SERPINE1, P4HA1, GOLGA4, ATP13A3, FN1, LDHA, KMT2E, FNDC3B, ZFAND3, DTNA, MGAT5, SFTPA2, MYCBP2, ANKRD11, ESYT2, GFPT1, ADAMTS6, KMT2C,
WSB1, ASPH, NAP1L1, CD44, SBF2, STC1, ZSWIM6, PTMA, OGA, AKAP9, ARIH1, ELL2, CCNI, HSP90AB1, RBPJ, CSNK1A1, STAG2, ENO1, NDRG1, IMMP2L, EEF2, SPAG9, ACTG1, PDE4D, ATP2B1,
RAB1A, ZNF292, NUP58, RPS3, RPL37, ZBTB20, PRRC2C, GBE1, MYO1E, RICTOR, SND1, RPS6, RSF1, HSPA5, BIRC6, RPL19, RABGEF1, ATRX, CTNNA1, RPS8, SRRM2, YWHAZ, ITGA6, USP34, RBM39,
DST, ERO1A, KHDRBS1, ACBD3, SMURF1, HUWE1, FTL, TTC3, CHCHD2, EZR, VIM, DLG1, EIF1, WASF2, ITGB1, COPA, PPFIBP1, RPLP2, NFAT5, GMDS, HDLBP, ARHGAP32, CDC42BPA, AGAP1, TMSB10

Decreased expression (100):
- DCBLD2 (discoidin, CUB and LCCL domain containing 2)
- HSP90AA1 (heat shock protein 90 alpha family class A member 1)
- RBM25 (RNA binding motif protein 25)
- CDH13 (cadherin 13)
- PDE10A (phosphodiesterase 10A)
- MAML2 (mastermind like transcriptional coactivator 2)
- EFNA5 (ephrin A5)
- CXCL8 (C-X-C motif chemokine ligand 8)
- EXT1 (exostosin glycosyltransferase 1)
- PSD3 (pleckstrin and Sec7 domain containing 3)
- NKD1 (NKD inhibitor of Wnt signaling pathway 1)
- ARHGEF12 (Rho guanine nucleotide exchange factor 12)
- HMGA2 (high mobility group AT-hook 2)
- ARID1B (AT-rich interaction domain 1B)
- IGF2 (insulin like growth factor 2)
- RPL37A (ribosomal protein L37a)
- MT2A (metallothionein 2A)
- NF1 (neurofibromin 1)
- HSP90B1 (heat shock protein 90 beta family member 1)
- RPS25 (ribosomal protein S25)
- RPS24 (ribosomal protein S24)
- MORF4L2 (mortality factor 4 like 2)
- ERGIC1 (endoplasmic reticulum-golgi intermediate compartment 1)
- LOC102724023 (glutamine amidotransferase class 1 domain containing 3B)
- SNX9 (sorting nexin 9)
- SAMD4A (sterile alpha motif domain containing 4A)
- PARD3 (par-3 family cell polarity regulator)
- MAP4K4 (mitogen-activated protein kinase kinase kinase kinase 4)
- UBE2D3 (ubiquitin conjugating enzyme E2 D3)
- EGR1 (early growth response 1)
- CEMIP (cell migration inducing hyaluronidase 1)
- MED13 (mediator complex subunit 13)
- SP100 (SP100 nuclear body protein)
- SLC38A2 (solute carrier family 38 member 2)
- RPLP1 (ribosomal protein lateral stalk subunit P1)
- RPL34 (ribosomal protein L34)
- RPL26 (ribosomal protein L26)
- B2M (beta-2-microglobulin)
- PUM2 (pumilio RNA binding family member 2)
- COL5A1 (collagen type V alpha 1 chain)
- SMG1 (SMG1 nonsense mediated mRNA decay associated PI3K related kinase)
- VCL (vinculin)
- SIPA1L3 (signal induced proliferation associated 1 like 3)
- MMAB (metabolism of cobalamin associated B)
- CARD16 (caspase recruitment domain family member 16)
- RTN4 (reticulon 4)
- TPT1 (tumor protein, translationally-controlled 1)
- DIAPH2 (diaphanous related formin 2)
- CD55 (CD55 molecule (Cromer blood group))
- PPFIA1 (PPFI scaffold protein A1)
- RPL35A (ribosomal protein L35a)
- PRKCA (protein kinase C alpha)
- CANX (calnexin)
- ROBO2 (roundabout guidance receptor 2)
- MCL1 (MCL1 apoptosis regulator, BCL2 family member)
- LMO7 (LIM domain 7)
- RAB2A (RAB2A, member RAS oncogene family)
- NALF1 (NALCN channel auxiliary factor 1)
- RPS12 (ribosomal protein S12)
- DSCAM (DS cell adhesion molecule)
- SNTB1 (syntrophin beta 1)
- RUNX1 (RUNX family transcription factor 1)
- PCBP2 (poly(rC) binding protein 2)
- LAMB3 (laminin subunit beta 3)
- JMJD1C (jumonji domain containing 1C)
- CALR (calreticulin)
- CDK6 (cyclin dependent kinase 6)
- MED13L (mediator complex subunit 13L)
- SMYD3 (SET and MYND domain containing 3)
- HSPH1 (heat shock protein family H (Hsp110) member 1)
- LMNA (lamin A/C)
- FMNL2 (formin like 2)
- N4BP2L2 (NEDD4 binding protein 2 like 2)
- YWHAB (tyrosine 3-monooxygenase/tryptophan 5-monooxygenase activation protein beta)
- CALM2 (calmodulin 2)
- ARFGEF2 (ARF guanine nucleotide exchange factor 2)
- KIF5B (kinesin family member 5B)
- SETD5 (SET domain containing 5)
- RPS19 (ribosomal protein S19)
- PLOD2 (procollagen-lysine,2-oxoglutarate 5-dioxygenase 2)
- NPC1 (NPC intracellular cholesterol transporter 1)
- KCNMA1 (potassium calcium-activated channel subfamily M alpha 1)
- TCF7L2 (transcription factor 7 like 2)
- TBC1D8 (TBC1 domain family member 8)
- IGFBP3 (insulin like growth factor binding protein 3)
- GRB10 (growth factor receptor bound protein 10)
- RPL12 (ribosomal protein L12)
- UBE2Z (ubiquitin conjugating enzyme E2 Z)
- RPS16 (ribosomal protein S16)
- PGK1 (phosphoglycerate kinase 1)
- HNRNPK (heterogeneous nuclear ribonucleoprotein K)
- RPL23 (ribosomal protein L23)
- MACF1 (microtubule actin crosslinking factor 1)
- NAMPT (nicotinamide phosphoribosyltransferase)
- TRIO (trio Rho guanine nucleotide exchange factor)
- UBE2K (ubiquitin conjugating enzyme E2 K)
- SLC2A3 (solute carrier family 2 member 3)
- HNRNPC (heterogeneous nuclear ribonucleoprotein C)
- MXD1 (MAX dimerization protein 1)
- AFF4 (ALF transcription elongation factor 4)

Gene list: Atazanavir (sulfate)_NCI-H596
Atazanavir (sulfate) perturbation in NCI-H596 cell line (Tahoe Therapeutics)
